Organism: Rattus norvegicus
Source: Enrichr library DrugMatrix
Set type: genes differentially expressed in rat or human cells and tissues after a compound
Resource: https://ntp.niehs.nih.gov/drugmatrix/

Up-regulated or higher (320):
C1qb, Nptxr, Mrpl18, Sdf2l1, Csde1, Dynll1, Pld2, Tnni2, Id3, Psmb10, Snx3, Cox7a2l, Pcmtd2, Rhoc, Hmg20b, Bsg, Acp5, Uqcrc2, Rps20, Dnajc8, Rpl35a, Bach1, Abtb2, Taldo1, Prpsap2,
Emc6, Rps17, Mgat1, Rnase3, Rnf7, Vipr1, Sparc, Tpt1, Isy1, Ypel3, Psma1, Arf4, Stat2, Psma5, Pabir1, Anxa2, Akap4, Plac8, Iqgap3, Col1a1, Scn4a, Rhog, Bloc1s2, Dohh, Mgat3,
Mgst1, Sap18, Mrps5, Myl11, Tat, Mmp14, Pcyt1a, Thpol1, Tubb5, Psmd4, Usp2, Dctpp1, P2rx2, Vps51, Ddx27, Cks2, Stx1b, Cd53, Ncoa3, Mif, Apoa1, Raly, Slc7a7, Tle5, Eef1g,
Tpsb2, Atp5f1d, Alox5ap, Slpi, Baat, Prf1, Rab5if, Hmbs, Hcfc1r1, Adra2b, Pilrb2l2, Rps10, Rpl21, Slc6a18, Brd2, Fcnb, Tk1, Pkd2, Psmd3, Cyp1b1, Ppm1f, Mbd3, Ctss, Gss, Hgs,
Nop10, Micos10, Ppp1ca, Ndufa3, Chst10, C1qa, LOC100910973, Hemgn, Slk, Slc14a1, Tmbim6, Pfkl, Alox15, Ndufb5, Efnb3, Alpk3, Atp5mf, Banf1, Serpina3m, Nrbp1, Grik5, Ptp4a3, Lsp1, Adra1b, Orm1,
Tp53, Clcn1, Sars1, Fcf1, Cdc42, Sub1, Spp1, Pitpna, Gldc, Cndp1, Pdcd6ip, Ctsh, Clybl, Asic3, G6pd, Idh3g, Pip5k1c, Sdhb, Hnrnpf, Gsta2, Dhrs1, Itgb2, Ccr5, Hrk, Kmt2b,
Col10a1, Lsm3, Gfra3, Lyz2, Stmp1, Rapsn, Psmc1, Mrpl45, Rps7-ps20, Scoc, Spon2, Hypk, Pgap6, Septin1, Cnn2, Ndufb10, Ybx1, Grn, Sert1, Wdr83os, Hdgfl2, Tmem86a, Ptpn7, Psmb9, H1f0,
Lage3, Atp5f1a, Prph, Prdx1, Atp5po, Hpn, Acta2, S100a9, Dapk1, Fmnl1, Cnpy3, Plbd1, Ibsp, Psmb7, Ptprn2, Ran, Uqcrh, Pcsk7, Rhoa, Psme1, Pklr, Gabarap, Lrg1, Ctsz, Setd1a,
Isca2, Tnf, Khk, Edf1, Ndufs6, Coa5, Abhd14b, Deaf1, Farsb, Nipsnap1, Rpl6, Adora1, P2rx7, Rpl13a, Cmtm7, Ucp2, Mdh2, Rbm3, Pcna, Psmb2, Hal, Rpl29, Dusp2, Chrna1, Mcpt1,
Ikzf5, S100b, Suox, Nsa2, Map2k5, Mob1a, Jun, Ifit1, Vamp2, Tnfsf12, Rrp7a, Ccnd2, Ccng1, Acta1, Rai14, Kti12, Papss1, Dpf1, Padi3, Capn15, Ghdc, RT1-DMb, Laptm5, Sod1, Lrba,
Shmt2, Serpini2, Nme1, Lamp1, Smad5, Rps5, Urah, Arpc1b, Cotl1, Ywhag, Tmcc2, Prelid1, Clta, Rps8, Tyrobp, Kcna2, Snrpa, Pycard, Capn9, Cox14, Ppp1r18, Limd2, Foxa3, Tuba1b, Eif4ebp1,
Erp29, Nkg7, Eif3g, Mob2, Atp6v1c1, Katnbl1, Gatad2b, Plat, Irf7, Mmgt2, Copb2, Eif3h, Zfx, Usp7, Fkbp1a, Creg1, Gpx3, Sft2d1, Fam89b, Faap24, Hmox1, Arhgap8, Smco4, Arf5, Cd320,
Pts, Dusp14, Psmd13, Cd47, Cxhxorf38, Ctse, Lamtor4, Rraga, Lmo4, Rgr, Atp1a3, Mpp1, Lamtor1, Cxxc5, Atp7b, Kcnt1, Park7, C1qc, Cd63, Mag

Down-regulated or lower (280):
Abcb10 Abcb6 Acsl4 Acyp1 Adora3 Afg3l2 Auh Akap12 Akap17a Alas2 Ankrd13c Anp32e Anxa1 Arhgap11a Arhgdib Arhgef3 Arl6ip5 Arrb2 Atp2b1 Atp5mc3 Atp6ap2 B3GNT1 Baz1b Bpgm Brox
C17h6orf62-ps1 Ca2 Cavin2 Cblb Cbln2 Ccdc47 Ccni Cd37 Cdc25b Cdc45 Cdc50a Cdh1 Cdipt Cdv3l1 Ceacam1 Cenpt Cept1 Chchd3 Churc1 Clk3 Clk4 Cnot10 Cnot9 Cnppd1 Cops4
Cpeb4 Cstb Cxcl12 Ddx6 Dek Dennd5a Derl1 Diaph1 Dnajc9 Dot1l Dstn Dut Dync1li2 Eif5 Eif5b-ps1 Emb Etnk1 F5 Fam117a Fam193b Fbxo7 Fbxo9 Fbxw5 Fcna Fem1b
Fermt3 Fgf9 Fgl2 Fhl1 Flna Fth1 Furin G3bp2 Gadd45a Gbe1 Gclc Gda Gdi2 Gemin2 Gle1 Glod5 Gmfg Gripap1 Guk1 Gusb H2ax Haus4 HIAT1 Hipk1 Hmga2
Hmgb1 Hmgb2 Hmgn1 Hnrnpa1 Hnrnpk Hnrnpm Hopx Hprt1 Hrg Hspa5 Hspa8 Ifrd2 Igfbp5 Incenp Ints13 Ip6k1 Irak1 Itm2c Itpa Jchain Kel Kifc1 Pnp Lcn2 Lcp2
Ldha Ldhal1 Lig1 Lig4 LOC366772 Lsm14a Ltap1 Lyl1 Macroh2a1 Marchf6 Marf1 Memo1 Mier1 Minpp1 Mki67 Mrfap1 Mrpl28 Msl1 Msl2 Mta2 Mtarc2 Mtmr6 Mybl2 Myh9 Ncapd2
Ncaph2 Ndufa5 Nedd4l Nfe2 Nlgn2 Npm1 Npy Nup210 Osbpl9 Pacc1 Pan3 Pdia3 Pecr Pgk1 Pik3cd Pip4k2a Pitpnb Pmpca Popdc2 Prdx2 Psma2 Psmc2 Ptpn11 Rab24 Rab27a
Rac1 Rack1 Ranbp9 Rasa3 Rassf5 Rb1 Rbbp7 Rbm10 Rbm39 Rbm8a Rbpms2 Rere Resf1 RGD1561181 Rmi1 Rnasel Rnf10 Rpl10 Rpl10a Rpl12 Rpl23 Rpl32 Rps11 Rps15 Rps3a
Rps6 Rpsa Rreb1 S100a4 Sdcbp Selenof Serbp1 Serf2 Sf3b3 Sirt7 Slc30a9 Slc38a2 Slc40a1 Sltm Smap2 Smarcc1 Smc3 Snrpel1 Snx5 Sod2 Spcs3 Sptbn1 Srgn Srrm2 Srsf5
Stk10 Stmn1 Stt3b Swi5 Taf4 Tagln2 Tardbp Tbce Tcp1 Tfrc Tln1 Tmed2 Tmed7 Tmed9 Tmem14c Tmem50a Tmpo Top1 Tpm4 Tprg1l Trappc13 Trim27 Trim28 Tspan3 Ttyh3
Tubb4b Txn1 Txnip Uba2 Ube2b Ube2j2 Ubqln4 Uhrf2 Urod Use1 Uso1 Usp32 Usp33 Vdac3 Vwf Wbp2 Wdr1 Wdr13 Wipf1 Xpo1 Xpo7 Ybx3 Ypel4 Ywhah Zdhhc16
Zfand6 Zfc3h1 Zfp260 Zfp36l2 Zup1

Gene list: Busulfan-3 mg/kg in Corn Oil-Rat-Bone marrow-1d
